# PRC2 Deficiency Up-Regulated Genes With Potential Auto-Regulatory Functions PMID27526204

Organism: Mus musculus
Source: Enrichr library HDSigDB Mouse 2021
Set type: gene signatures collected for Huntington's disease research
Resource: https://www.hdinhd.org/

Genes (29):
Dmrt3, Eomes, Foxa1, Gata2, Gata3, Gata4, Gfi1, Grhl1, Hoxa5, Hoxa9, Hoxb6, Hoxb8, Hoxc4, Hoxc8, Hoxd13, Hoxd8, Lhx9, Nkx2-5, Nkx3-1, Onecut1, Pax3, Pitx1, Pou4f1, Pou4f2, Tal1,
Tbx20, Tlx1, Wt1, Zic2

Study: PMID:27526204
